Gene set: CPC006 VCAP 24H-ct-200783-10.0
Species: Homo sapiens
Database: Enrichr library LINCS L1000 Chem Pert
Set type: genes differentially expressed after treatment with a drug or compound
Resource: https://clue.io/

Up-regulated or higher (162):
LOXL1, EMILIN1, BLCAP, BMP3, OARD1, ANXA11, CACFD1, ADCYAP1, ABAT, BAP1, NR4A3, EHMT1, MBNL2, PAIP1, SLC35F6, GLRA3, CLEC16A, BNC2, NTRK2, DTL, PGM5, STK10, COQ8A, EDEM3, TFAM,
ANKRA2, HSPH1, ABCA1, KCND3, ERLIN1, MSX1, XK, AP5S1, CLN3, DAG1, CCR3, DOCK6, PTK2B, BFAR, SOCS2, ITGB2, METTL4, BAZ2A, ANKRD12, RABL6, FH, CEP97, MYLK, CRB1, AP3S2,
ESR1, EXOSC5, RETREG2, SLC37A4, DRAM1, GTF2E2, AMT, ACAD8, LSM14A, IL15, ALOX5AP, DCUN1D4, FOXF1, ADAM17, FZR1, CTF1, SYNGR3, MAGEB2, AKAP9, KATNA1, ANP32A, SOS2, MPC2, TBC1D9B, KLHDC8A,
CHRM5, DLGAP4, ERGIC3, TBP, APEH, INVS, PNMA2, APOE, VPS26C, RGS5, EI24, POLD4, CFH, TEX41, LYRM1, HCG4B, WASHC3, SPDL1, CD81, CD93, DYNLT1, LHX1, P4HTM, GRM1, MAP4K5,
TP53, PKP3, NOC2L, ISL1, RPAP1, AASS, TMEM258, NQO2, CCDC25, IQGAP1, MELK, CHMP1B, NPR2, CREBL2, GARRE1, CANT1, SPACA9, CDHR1, DOK5, ITGA5, ARHGAP12, HOXD9, DTNA, TFDP2, LINC00472,
RNF34, APPBP2, NPRL3, TMEM97, CNMD, ST6GAL1, AMZ2, CDH15, LARP4, EP300, F13B, BTN3A3, KPNB1, CEP170, DERA, EPS8, ANK1, ARHGEF3, PUDP, CCNA2, NRF1, NUP62, ATAD2, CACNB2, PPP1R9A,
VAMP2, CASKIN2, LOC1720, C11ORF48, ADRB3, KIF18B, GMPPA, BABAM2, GATA1, ETV2, ALDOB, C6orf62

Down-regulated or lower (149):
ABCE1, ACAT2, ACTB, ADAMTS8, AGGF1, ALDH3B1, ALDH4A1, ALPG, AMH, ANGEL1, ANPEP, ANXA2P3, APAF1, APOOL, ARF1, ARHGAP19, ARHGAP22, ARHGAP35, ARL4C, ARL6IP4, AURKA, BCAT1, BCL6, BLTP2, CACNG1,
CACNG2, CALM3, CAMK2G, CAPN2, CASC3, CASP2, CASQ2, CCDC40, CCNG1, CCPG1, CD24, CDHR5, CDK19, CDKL3, CEP83, CES2, CETN3, CHST3, CHST7, CLINT1, CNOT4, COPB2, CPNE3, CPSF7, CYP2A6,
CYP51A1, DCP1A, DKC1, DLGAP1, DLK2, DNAI1, DOCK9, DOK1, DPT, ECE2, EFCAB14, EIF3G, EPS8L1, ERBB2, ESRRG, ETF1, FABP7, FBXO11, FERMT2, FLNB, FLT3, FN3K, FRZB, G6PC2, GABRA6,
GABRG2, GABRP, GALR3, GAS7, GJA4, GNA11, GPR137, GPR161, GUCY1A2, H2AZ2, H2BC8, HNRNPL, HSPA1A, ID2, IFT122, IFT74, IGSF3, IHH, IKBKB, ITFG1, ITGA7, ITGAE, KLK13, KYAT3, LOC100287483,
MMP1, MRPL19, MSH6, NRG1, NRP1, PAICS, PCLAF, PLPP1, PLXND1, POLR1HASP, PSMG1, PTK2, RBM6, RRP8, RXYLT1, SLC39A8, SMNDC1, SPAG7, SPTAN1, STC1, TCTA, TEDC2, TGFBR2, THAP11, TJP1,
TPD52L2, TRAM2, TRAPPC6A, UBE3B, UTP25, ZMYM2, ZNF783, ZNF787, ZNF79, ZNF839, ZNF84, ZNF93, ZNHIT1, ZNHIT2, ZNHIT3, ZNHIT6, ZNRF4, ZP2, ZPBP, ZRSR2, ZSCAN12, ZSCAN16, ZYX, ZZEF1
